Gene set: CPC014 HEPG2 6H-v4877-10.0
Species: Homo sapiens
Database: Enrichr library LINCS L1000 Chem Pert
Set type: genes differentially expressed after treatment with a drug or compound
Resource: https://clue.io/

Up-regulated or higher (118):
C11orf71 TAF1A DSTN CKB CYP51A1 CARMIL1 FAM13A CDC14B COLQ DDIT4 CLDN14 ARMC9 ERAP1 CCKBR FGF13 UBQLN2 CXCR5 ECH1 ATXN10 EMC7 ATP1A1 RAB3GAP2 GPC1 PHKB FRY
AQP1 SRSF11 CDC20 DR1 CCR1 GPR107 HDAC6 REG1CP HOMER2 ADSL IFNA2 CA4 ARID5B FGFBP1 C6orf62 C11orf24 ADH5 COLEC12 ARHGAP33 RPL28 CASP6 G3BP1 ABCA5 SH3BP5 ANKRD10
RASGRF1 CHST2 CALU BEST2 CPSF6 ANXA4 BRCA2 PAN2 CYP3A7 ADAMTS7 CALM1 ABLIM1 AMDHD2 VAPB ABCA6 NPHP4 PPP2R5B XPO7 ATAD3A EHD2 CDC40 CREB1 ANGPTL2 ELAC2 PTPRF
RAD50 CD44 ALDH7A1 POLR1C FGF6 UTP14A CD8B HTATSF1 RAP1GAP GLRA3 AP1G2 DHRS7 HSF1 DKFZP434A062 LINC00597 FDFT1 GABRA4 ART1 PSMA7 SYK GREM2 EPB41L2 CCL5 DHRS12 FAIM
CCDC59 CLDN7 UGCG CLPTM1 EN1 NHLRC2 CENPF ARHGAP35 CHD8 PRCP KIF5C AGO2 JPT2 PWP1 LAP3 HNF4G CCR9 GTF2E2

Down-regulated or lower (116):
AAK1, ABCF3, ACTL7A, ADAM5, ADD3, ADRA1A, AJAP1, AMH, ANPEP, APPBP2, ARPC2, ASB8, ASF1A, ATP2C1, C5, CALR, CD2BP2, CD55, CDHR1, CENPC, CHD3, CHEK2, CLTCL1, COPB2, CRISP3,
CRK, CRYBB1, CTSD, CUL4B, CYP2E1, DAPK1, DCAF6, DECR2, DFFB, DNAH3, DNAJB1, DPF2, DSC2, DSP, DUSP3, EDA2R, EFNB1, ELK4, ENOPH1, EPAS1, EPS8, ERAL1, ERLIN1, EZR, FLAD1,
FZD9, GJD2, GRID2, HEBP1, HEG1, HEPH, HLF, HLTF, HOXD10, HUS1, IDUA, IMPG1, INF2, ING1, INVS, ITGB3, KRT31, LSR, MAGOHB, MAIP1, MAPKAPK5-AS1, NKAPD1, NMT1, NPBWR2, NPEPL1,
NQO2, NR2F6, OR7C1, OSER1, OXCT1, PDLIM1, PKLR, PLXNA1, PMP22, PMPCA, PNLIPRP2, PPP1R14B, PREPL, PWP1, RBM15B, REEP4, RETREG2, RFPL2, RFX1, RFX5, RNF34, RPA1, RPL18, RPL39L, RREB1,
SBSPON, SIKE1, SLC22A1, SOX11, SPINK2, SSTR3, ST3GAL6, STXBP2, TALDO1, TANC2, TBP, TLR4, TRIM2, VCAN, WNT7A, WSB2
